protriptyline-3119
Homo sapiens, Harmonizome dataset CMAP Signatures of Differentially Expressed Genes for Small Molecules

Set type: small molecule perturbation
Association: gene-small molecule associations by differential expression of gene following small molecule perturbation
Measurement: gene expression by microarray

Increased expression (100):
IFT27, CATSPERZ, WDR4, SOX13, NBL1, SLCO4C1, COL9A3, CDH1, SCUBE3, RETN, RTL8A, ATF6B, ENOX1, HMOX1, TBX2, YPEL1, MAPK11, SNAI1, HBB, ARVCF, PGCKA1, KLHL25, IGFBP5, MTCL1, AKT2,
INF2, SPOCK3, DOCK6, DPYSL3, MTRF1L, POU6F1, NTRK2, ABHD6, AKAP8L, BCAS1, ESR1, GZMB, ZC3H7B, F2R, LOC257152, DRD2, MAST2, ATP9A, HLCS, GLYAT, LDLR, RCN3, CLTA, CDON, TAS2R9,
WASF3, NR2F2, EFNB2, PRPH, EFR3B, LPAL2, TICAM1, RYR2, ZNF696, RRBP1, PLEKHF1, SCIN, HYAL1, HAP1, RUNX1T1, BTN2A2, STMN4, SYT13, ATXN8OS, GABRR2, SCN11A, HLA-DOA, PTCRA, SLC28A3, SRR,
TM4SF4, MORN1, PAX2, PLA2G2A, PDK4, AURKA, PCDHA9, EIF1, CTSE, RARRES2, APBB2, FAM120C, RGS14, IGHG1, DNAJC16, MMP24, PEG10, RASGRP3, FRAS1, PDGFB, MOBP, PEX6, AFF4, MAOA, TEAD3

Decreased expression (99):
AGPAT3, ALPK1, ARAP3, ARL15, ARL2, ARRB1, ASPSCR1, ATAD3A, ATP8B2, BATF, BICRA, BTBD18, C14orf93, C8ORF60, CCNJ, CD69, COL15A1, CORT, CTDP1, CYP27B1, CYSLTR1, DDX31, DEPDC1, ERCC2, FAM204A,
FOXN2, GABPA, GSTA4, H1-4, H2BC4, HEMK2, HERC3, IGLV1-44, IL12B, IPO4, IRF7, JADE3, JUNB, KPTN, LIMD2, LPAR6, LRRK1, LY6E, MAFB, MAP3K1, MDM4, MED22, METTL2B, METTL8, MLYCD,
MMACHC, MMP9, MTCL2, MTCP1, MTG1, MTHFS, MXD3, MYBPH, NABP1, NAGPA, NFKBIL1, NOL6, NR1H3, PAQR4, PHC1, PIAS3, PILRB, PLCD1, PMCH, PPIP5K1, PPOX, PRDM1, PRG2, RPS6KA4, RRP1,
S100A12, S100A9, SALL2, SCAI, SIRT6, SLC29A3, SLC35F6, SPR, SPTLC3, STEEP1, TASP1, TCEA2, TGM5, TRAPPC14, TRDMT1, TUT1, WDR3, WDR46, YOD1, ZC3H12A, ZHX2, ZNF480, ZNF593, ZNF93
